PIM3
Homo sapiens, Harmonizome dataset LINCS L1000 CMAP CRISPR Knockout Consensus Signatures

Pim-3 proto-oncogene, serine/threonine kinase. The protein encoded by this gene belongs to the Ser/Thr protein kinase family, and PIM subfamily. This gene is overexpressed in hematological and epithelial tumors and is associated with MYC coexpression. It plays a role in the regulation of signal transduction cascades, contributing to both cell proliferation and survival, and provides a selective advantage in tumorigenesis. [provided by RefSeq, Jun 2012] (NCBI Entrez Gene Database, 415116)

Link: https://ncbi.nlm.nih.gov/gene/415116
Set type: gene perturbation
Association: gene-gene associations by differential expression of gene A following perturbation of gene B
Measurement: gene expression by L1000 assay

Increased expression (250):
PLOD2, ADAMDEC1, CDK5R1, CST3, IARS2, NFKBIE, PROM1, AMIGO2, SLC4A4, DIPK1A, SCG5, BBX, SFRP1, SRPX, BCL2A1, NT5E, GALNT1, TIMM22, MFAP5, IFI6, SERPINE2, ABHD4, BTBD1, DKK1, SPOCK1,
SUCLG2, FABP1, AKR1C3, PFN2, DEFA5, GNA11, MYBL1, SLC26A2, ITPRID2, PRKACB, SACS, ZBTB18, LGALS1, GREM1, CKS2, LPAR1, QPCT, GCH1, CYP1B1, PCDH9, PHACTR2, KRT20, TOB1, HLTF, TM4SF20,
HDDC2, BNIP3, PTCH1, GNG12, FAM162A, CTSH, REG1A, GNG11, BASP1, KAT2B, MATN2, HACD1, PROCR, TMEM158, SNAI2, HSD17B2, KANK1, RPL36, HERC5, GSDME, SQOR, TMEM38B, INSM1, RPS27L, PITX3,
REG3A, IFIT5, PTER, DPEP1, VPS13A, SLC5A6, TXNDC9, TGFBI, GLS, GMDS, PSMD6, GOLGA4, PRG2, SPRY2, CCNG1, PDLIM4, ELAPOR1, GRIA2, GBE1, RAB29, TSNAX, AK4, SST, RFK, PRR7,
KYNU, ACE2, CLC, KLRB1, AKR1B1, PHYH, IGF2BP3, CHN2, CXCL14, PURA, TRPC1, MGAM, CNR1, POU2AF1, PPP3CA, ADRB2, PDPK1, ZBTB38, NCKAP1, GNG10, CRY1, NSL1, SLC35A3, ALDH1A3, CDCA4,
HOXA10, ANXA3, RGS20, BUB3, MTCL1, PTPRD, STK39, DARS1, P4HA1, GALC, AOC1, RHOBTB1, TRAPPC3, ARL6IP1, BLTP1, MCUB, CNOT7, MTTP, TNFRSF17, PTTG1, QSOX1, BANK1, MT1F, ACKR3, SMAD7,
TIMP4, LGR5, CHST2, PRKD3, TGFB1I1, ENO2, EDN3, COMMD8, TULP4, ADAM9, BMI1, ITGAV, HEXB, PAX5, FABP4, REV3L, CRYL1, KRCC1, PCNA, LXN, MT1G, OSBPL10, SLC26A3, SI, PCNP,
XPNPEP2, GALNT7, RAP2A, ZNF580, GYG1, MMD, CAPN6, GOLGA8A, OPTN, AMD1, ELF5, UGCG, RDH14, PFDN4, ADO, COL9A2, CD19, OSTM1, PLN, S100A12, FST, NTS, CCL8, MSRB2, MITF,
ICAM2, TSPYL5, MT1H, MLLT11, PCSK1N, TNFAIP8, CCP110, VIM, ANKRD27, TMED3, EPB41L4B, BCHE, SFXN3, OLFM4, MEP1A, GINS1, MEIS2, BIRC3, ABCC4, MAPK6, PTK2, CXCL3, TMX1, TOX, QKI,
ABHD14A, COX7B, MPG, NHS, MYO6, MINK1, BCAS2, ACSL3, STAG2, SLC25A36, PRELID3B, PRKD1, VPS13C, SLC16A1, RFX5, TNFRSF25, TBC1D4, TDP2, SMURF2, KCNE4, FUT8, FAM13B, TMEM106B, MBD1, PRAME

Decreased expression (250):
SIRT3, XIC, SLPI, RGCC, KRT17, KRT15, DEFB1, KRT5, TACSTD2, AQP3, GLUL, SELENOP, CES1, RARRES2, KRT14, AEBP1, KLF6, PI3, FGG, A2M, NPTX2, SCGB1A1, S100A7, S100A2, DEPP1,
TRIM29, CHMP4A, CXADR, XPO7, SERPINB3, SERPINB4, SPRR2B, CYP4B1, SPON1, KRT6A, NID1, SPRR1B, AQP1, CP, BLTP2, PTN, SPRR3, FGA, FRS2, ARG2, SERPING1, EFNA1, CLU, LAMP3, SERPINA1,
MMP10, CD93, ADI1, WFDC2, LYPD3, BGN, S100A14, CFI, GSTA1, CD99, CLDN10, MSMB, CX3CL1, SERPINF1, EZR, VSNL1, HOXB2, TMEM45A, KRT13, MXRA5, CCN2, MCOLN1, KRT1, SPRR1A, CD200,
RHOB, NEFH, PAK1, OLFM1, PBX3, SELENBP1, TMEM176B, CD9, TFAP2C, HLA-DQA1, RAPGEF5, THY1, CALCRL, PGD, YBX3, VWF, OXA1L, C4BPA, ASS1, SFTPC, ADIRF, HSPA6, KRT6B, HIP1, FUS,
YWHAH, FGB, ST6GAL1, FMO2, SMC1A, DAZAP2, BBOX1, FGFR3, NDNF, CHST15, PEA15, ARHGDIB, PPL, SERPINB1, KRT19, CAV2, PDAP1, SERPINA5, ZNF185, ELF3, CALML3, LAMB3, FRZB, S100A9, TCTA,
COL1A2, MAN1A1, RHCG, SFTPD, PELI1, CPA3, NDUFS2, GANAB, GAB2, CRK, GTF2I, EMP1, MAL, SERPINB9, MAOB, CSTA, MFAP4, SLC2A3, GJA1, FAR2, NCOR2, TFPI2, SPINK5, DUSP1, NAGK,
EXOC5, DHCR24, DOCK4, HCLS1, SEC14L1, SCNN1A, SHC1, PRPF8, TAGLN2, RIMS3, TFCP2, STC1, INHBB, RASL12, IMPA2, EGFL6, SYNE3, IL27RA, CRABP2, ABHD6, TAF9B, MUC16, MEF2C, UFC1, SNX10,
RCBTB2, MUC5B, GBP2, RAB25, PXDN, CDH5, KLK10, ACKR1, PDZK1IP1, IL1R2, FLT1, ST6GALNAC2, BAZ2A, GRB7, SCGB2A1, MCL1, KDR, ALB, NCKAP1L, RCAN2, BCL6, PER1, HP, FAM107A, TADA2A,
FLI1, NHERF1, PRMT5, ALAS1, GMPR2, SLC35E3, KRT18, MDM2, UBAP2L, MYO1B, IGFBP5, FKBP5, GAS2, FRY, TTC39A, SERPINH1, HEY1, LTBP2, LCP1, GPRC5A, IVNS1ABP, SFTPA2, THBS2, KRT16, STAP2,
AP2B1, PCOLCE, SLC34A2, CLEC2B, MAP2K6, ALDH3B2, NFATC3, GIMAP4, ATP5F1B, HOPX, C3AR1, TNS1, MAFB, STK10, AQP9, RETREG1, DAXX, RPL10, LDB2, CREB3L2, CX3CR1, FHOD3, NIPBL, TMSB15A, SDC1
